CCND3
Homo sapiens, Harmonizome dataset LINCS L1000 CMAP CRISPR Knockout Consensus Signatures

cyclin D3. The protein encoded by this gene belongs to the highly conserved cyclin family, whose members are characterized by a dramatic periodicity in protein abundance through the cell cycle. Cyclins function as regulators of CDK kinases. Different cyclins exhibit distinct expression and degradation patterns which contribute to the temporal coordination of each mitotic event. This cyclin forms a complex with and functions as a regulatory subunit of CDK4 or CDK6, whose activtiy is required for cell cycle G1/S transition. This protein has been shown to interact with and be involved in the phosphorylation of tumor suppressor protein Rb. The CDK4 activity associated with this cyclin was reported to be necessary for cell cycle progression through G2 phase into mitosis after UV radiation. Several transcript variants encoding different isoforms have been found for this gene. [provided by RefSeq, Oct 2008] (NCBI Entrez Gene Database, 896)

Link: https://ncbi.nlm.nih.gov/gene/896
Set type: gene perturbation
Association: gene-gene associations by differential expression of gene A following perturbation of gene B
Measurement: gene expression by L1000 assay

Increased expression (250):
XIC, BEX1, EIF2S3, AKAP12, BHLHE41, SYNM, ADIRF, COL5A2, ACTG2, GAPDH, S100A8, CX3CR1, TPM2, EIF5A, ADAM10, PRNP, LSM5, RASSF2, GATM, SOX9, IFI6, GJA1, S100A7, MAP4K4, SUPV3L1,
SPRR3, GM2A, HSPB8, HLA-DRA, FEZ1, NLGN4X, REG1A, CCL4, GPR137B, ROBO1, PPIB, IL1RN, FABP7, DENND2D, DPYSL3, SIRPA, CCND2, MTUS1, ABHD6, RNASET2, DHRS2, SULT1C2, LGALS3, LAMC1, RARRES1,
MMP1, ASAH1, HMOX1, STK10, CRYAB, STT3A, TMEM255A, SPP1, PTN, CXCL5, PLS3, PLA1A, LGALS3BP, DKK1, SLC2A5, SERPINB4, BAMBI, PTHLH, IMPDH2, RUNX3, ENTPD1, FNBP1, FKBP14, GPNMB, RNF128,
OGT, VCL, NLRP2, ANXA2, PI3, FGFR1, ITGA6, ACTA2, MID1, MAOB, ADGRG1, ST6GALNAC2, PRDX2, CEMIP, TSPAN3, TUBB6, MCAM, CTSB, COL4A5, CD36, HK2, DEFB1, MATN2, SERPINA1, SPINK1,
MMP12, TP63, TUBB2B, SP110, NKG7, IGF1R, NTRK2, WARS1, GSR, MS4A1, CD44, LAMA4, GPX2, RCAN1, CFD, MKNK2, MAFB, PLXNA1, SERPINB3, ATP10B, GOLGA8A, S100A10, CTTN, GLDC, HSPA8,
PRSS3, UQCRC2, CALCA, PLEKHB1, COTL1, ZNF532, C1QB, COPG1, TIMP2, CHAC1, KIAA0930, CTSH, IFI16, AHNAK2, CSTA, SEMA3C, CNN1, ADAM19, GRIA2, MAF, SLC25A12, UBE3C, FHL1, MX2, TGFA,
TLR4, MYH11, WFS1, COL6A1, HLA-DRB1, BCHE, SMC1A, UBFD1, SLC6A14, SLC12A2, PDIA4, MYO5A, COL1A2, HLA-DPA1, KCNJ16, ZEB2, GZMA, S100A9, ARHGAP17, MAGEA3, CCL20, ITGAV, CTNND2, SEMA5A, ACLY,
GASK1B, ACOT7, DCBLD2, SYT1, TSPO, EGR2, MCC, GNLY, RPL36, CA12, RSL1D1, ARL6IP5, TP53BP1, UCHL1, TFRC, PLXNC1, CHD7, NDUFS2, ANXA2P2, MARCKS, FABP5, CRYBG1, CCL5, SRPX, GNS,
SLC7A11, PPP1R3C, DNAJA3, ADGRL2, DOCK10, IKBKE, A2M, GSDME, TMED10, DDOST, CASP1, LRIG1, ASNS, TENM1, SPRR2B, TENT5A, ST3GAL5, CD99, ALDH1A3, SLC6A8, AP3D1, TFF3, SFRP1, TGFBR3, ADO,
UPK1A, TRIM22, AK4, STUB1, EGR3, IL1B, KCNMB1, DDX3X, IFI44L, CD200, CCR1, SCPEP1, KDM6A, SIDT2, TCTA, ITIH5, LPIN1, TMEM140, LCP1, APBB2, POPDC3, LOXL2, PRF1, CYBB, FGF1

Decreased expression (249):
CCND3 RPS4Y1 RPA3 LTF CENPU ANXA3 NPY EXT1 KDM5D C7 CYBA MYB CYP1B1 RGCC PRKAR2B HMGB2 CDC45 MT1M TMSB15A AKR1C3 UGT2B28 H2AZ2 DEK H1-10 ADGRF5
KLHDC3 GSTA1 PHACTR2 PCNA GSTO1 DCK AZGP1 TPSAB1 EIF1AY AGTR1 HAUS4 POLR2D FCER1A HSD17B8 HSD17B6 SLC26A2 USP1 MAP7 CD1E ATF1 GUK1 TNFSF10 GLO1 SLIT2 PROM1
ST6GALNAC5 SPRED2 CEACAM8 KIF20A TMEM14B CD2AP AKR1C2 SKIC2 PHYH CIT COL4A3 KLHL2 KYNU SEPHS1 GPR88 PON1 SUMO3 BRD2 ID1 KRT7 DYNLL1 CDKN2C FMO3 ENO2 CYP2B6
H2AX DBF4 APOA2 CKS2 DNAJC9 HP CHIC2 PLPP3 STMN1 CD55 SAC3D1 CHKB MED20 COMP TRMT5 TMPO KIF14 NFE2 CNPY3 TYMS CCNA2 PTTG1 CRISP3 BIRC5 RTN2
STAM SLC5A6 EPCAM ALDH3A1 SORBS2 NQO2 CCNB2 ANGEL2 GCHFR KCNK5 GPX4 SIVA1 PXMP2 AEBP1 CDA CRY1 NKX3-1 NRGN AQP3 MACROH2A1 TAL1 MTCH1 RACGAP1 FOXM1 CRIP2
CDC20 RHOBTB3 GMNN HMGN1 UCP2 HS2ST1 POLE CCNE2 ZBTB18 PSRC1 ITGB3BP SIK1 MRPS10 KLF10 IQGAP2 PDE2A TSPAN13 ID3 ANP32B ICAM2 CYP4F3 AKR1C1 FMO5 NINJ2 IGFBP1
PRKD3 KIF5B BAG6 CXCR4 HES1 TNFSF13B RRM2 NELFE NDFIP1 NXT1 PDE9A MUC1 CCDC28A PCK1 TMEM126B FGFR3 CDKN3 PNKP PRG2 ASGR2 NEK2 CDK2AP1 CHMP3 GRB14 FLOT1
HBZ BGN PRIM1 NINL BARD1 TPD52L1 ELOVL5 CEP55 GUSB KDELR3 CDT1 RMI1 CMC2 POLE2 KNTC1 RFK HSPB1 ROCK2 TACC3 AMH BCL7B DAPK1 MIS12 GATA2 GINS2
CLIC1 MBOAT2 BPI EBAG9 NOTCH1 LSM2 EFNA1 AURKB PLAAT4 CDCA3 CEACAM6 AMD1 KRT19 ARHGDIB PER1 HTATIP2 CRIP1 ASPM INHBA DSP NSD2 GSE1 VPS37B CLDN3 AOX1
DHFR NUP54 SRSF3 LRRC15 TAF11 KRT8 COLEC11 CYP4A11 TGFB1 CKS1B DNMT1 CAPN1 RAD21 RNF5 HSPA1A WFDC2 LY6E ULK1 EIF2AK2 KRAS EREG HPRT1 ENTPD5 ELN
